TNFSF13B
Homo sapiens, Harmonizome dataset LINCS L1000 CMAP CRISPR Knockout Consensus Signatures

tumor necrosis factor (ligand) superfamily, member 13b. The protein encoded by this gene is a cytokine that belongs to the tumor necrosis factor (TNF) ligand family. This cytokine is a ligand for receptors TNFRSF13B/TACI, TNFRSF17/BCMA, and TNFRSF13C/BAFFR. This cytokine is expressed in B cell lineage cells, and acts as a potent B cell activator. It has been also shown to play an important role in the proliferation and differentiation of B cells. Alternatively spliced transcript variants encoding distinct isoforms have been identified. [provided by RefSeq, Mar 2011] (NCBI Entrez Gene Database, 10673)

Link: https://ncbi.nlm.nih.gov/gene/10673
Set type: gene perturbation
Association: gene-gene associations by differential expression of gene A following perturbation of gene B
Measurement: gene expression by L1000 assay

Increased expression (247):
IFI27, IFI6, CDKN1A, TNFRSF10B, MX1, CXCL8, ISG15, GNAS, IFI44L, MVP, TRIM22, CXCL2, IRF7, IRF9, CARMIL1, GAPDH, ACKR3, MX2, CXCL1, HMOX1, IFIT3, KLK10, OAS1, TNFAIP3, AMIGO2,
IFIT1, CEACAM5, TNFSF10, HERC6, TAP1, BCL3, RELB, IL1B, SYNGR3, H2AC6, PLAU, ZMAT3, DUSP4, LAMB3, OPTN, XAF1, ZNF91, OAS3, OAS2, EIF5A, CD55, JAG1, CTSB, INHBA, MLF1,
LAMA3, NT5E, ISG20, LAMC2, KRT14, CTSS, MYRF, SLPI, ABCG1, HLA-F, HLA-B, CFB, CXCL3, NFKBIA, RNASET2, GEM, RSAD2, IFITM1, BTG2, CHST15, POLDIP2, EIF2S3, PPFIA1, CXCL5, LGALS3BP,
IGF2R, GPX2, ATF3, HCP5, SIK1, DEFB1, ZC3H12A, KLK6, CD9, MT1F, EFNA1, HSPA1A, SLC30A1, HERPUD1, CARD10, MT1E, LCN2, SQSTM1, WSB1, WASHC4, S100A8, BIK, HBB, ZKSCAN1, GAB2,
DRAM1, SLC12A2, GPX1, SERINC5, RAD23B, RRAGC, TUBB2A, RIGI, RAB11FIP1, SPATA20, CEMIP, HECA, RTP4, PARP12, SIRPA, MAP1LC3B, DDIT4, CCL20, WIPI1, KLF6, ATP9A, SGK1, EMP1, FOSL2, SCNN1A,
F2RL1, TNIP1, MT1G, GLOD4, H2BC5, SDC4, SMAD3, STAT1, SERPINB5, CLDN7, IL6R, CDH17, THBS2, SP100, SPRR2B, FOXO1, PI3, IFIH1, SOX4, DOCK9, MET, MT1HL1, PXDN, SAT1, LRP4,
IL36G, OSBPL10, SAMD9, SFTPB, ABLIM1, ANO1, RRBP1, RASSF2, IRF1, DNAJA3, PMEPA1, TPP1, JUP, CTTN, AOC1, YPEL5, ABCA1, RIN2, GSTP1, SLC38A1, AREG, PSAP, SNHG32, GABARAPL1, GPR137B,
HLA-C, TFPI2, IL32, TIPARP, PPP1R15A, TUFT1, LIMS1, TXLNA, MUC13, IFI44, SLC7A11, COL5A2, MMP10, SOD2, NEDD9, MFAP3L, HBEGF, TMEM176B, TMEM184B, SERPINF1, MAF, PLAUR, PSMB8, ATP10A, QPCT,
CHI3L1, AIM2, LOXL2, HTRA1, HLA-E, HSPB1, LIF, IFNGR1, PIM1, NPAS2, BSDC1, DST, SUSD6, FSCN1, CRK, CLEC11A, TCTA, EIF5, GADD45A, NBPF10, P4HA2, LIMK2, JUNB, SLC31A2, CXCL10,
TSPAN8, S100A9, TRIM16, BAMBI, TRIB1, SEMA3C, PTPRE, CALB1, SHFL, PIP5K1A, SOX9, NCF2, RAPGEF2, DDX3X, COL11A1, PEG10, LRRC8D, TSPO, IFI35, CSTB, HOXC6, PLXNA1

Decreased expression (239):
SSBP2, PLK1, CD40, KIF20A, ZDHHC6, NTS, CCNA2, LTF, PTTG1, NEK2, NFATC3, DLGAP5, HMGB2, NUSAP1, BIRC5, CDC20, NQO2, TMSB15A, CCL19, SPC25, PBX1, CCNF, TFF1, TACC3, POLE2,
CDCA4, NRGN, CYP1B1, RPA3, HMMR, ADH1B, DBF4, DLK1, CDKN3, CCNB2, FABP7, MAD2L1, HADHA, CDKN2C, C7, OIP5, PODXL, RPS4Y1, HMGCS1, MYBL1, TMEM38B, MYH11, CXCL12, CXCL14, SRGN,
FBXO5, PTK2, NEIL3, UBE2C, DKK1, GINS2, RGS5, TRMT5, SERPINB9, TOP2A, GJA1, FASN, GTSE1, NCAPH, STMN1, SLC37A4, ITGB3BP, SPA17, KIF15, SRSF7, PLEK, SCD, KIF18B, CDCA3, OLFM1,
PDGFD, YEATS4, PRC1, TTK, VTCN1, COXFA4L2, TPX2, LMNB1, DHCR7, STXBP2, INSIG1, SFRP1, FBXO11, MCAM, PIMREG, VWF, LBR, ESPL1, ASPM, NR2F2, KRT19, MGP, CENPF, PRIM1, GLB1L2,
PSRC1, TPM2, PDLIM3, SYNM, CDK1, SUV39H1, SEPTIN10, LGALS1, SERPINE2, ATAD2, SMC1A, ITGAE, KIF23, HMGN2, ANP32E, DCXR, SKP2, RACGAP1, H2AX, CENPA, THYN1, KIF18A, FOXM1, CD36, BUB1,
DEPDC1, RMI1, ID4, AURKA, ADK, P3H2, USP1, LXN, TPSAB1, USP13, MSMO1, FSTL1, CDT1, GSTA4, SNRPA, PPP1R3C, HMGN5, EGLN3, ACTG2, MSN, CTNNAL1, LUC7L3, NES, APOD, AKR7A2,
KIF22, PPA2, SERPINB3, MYBL2, PIR, SERPINB4, CRISP3, KIF11, FADS1, PSIP1, RPS5, CSF2RB, CEACAM1, COL4A3, CLU, NDC80, NUDT1, MMP12, SLAMF7, CCP110, CD302, CHRDL1, NCAPG, TFF3, AGR2,
CDCA8, SMC2, MARCKS, SLC6A8, BEX1, SERPINB6, CAMP, FEN1, PNISR, LSM6, NCAPD3, TCN1, CKS2, IDO1, HMGB1, DCK, ASF1B, KIF4A, FXYD1, MTUS1, SLC39A6, CDH5, CKS1B, RUSC1, SETMAR,
ORC1, PDZK1IP1, DMD, AIMP1, PARPBP, MB, TMA16, CD59, FLNA, KIFC1, CPE, POLA1, EPB41L3, NDUFB6, TMPO, RAD51C, TK1, CDC25C, NPTX2, DAB2, SRC, CASP2, RASIP1, FAM216A, SAXO6,
CENPX, MAOA, PDE8B, PEX11A, HPF1, APOBEC3B, CPVL, IDI1, MCM2, CEP55, DPYD, DSCC1, APOB, CHEK2
